# CPC006 HEPG2 6H-isoliquiritigenin-10.0

Organism: Homo sapiens
Source: Enrichr library LINCS L1000 Chem Pert
Set type: genes differentially expressed after treatment with a drug or compound
Resource: https://clue.io/

Up-regulated or higher (73):
- SPPL2B (signal peptide peptidase like 2B)
- PTK2B (protein tyrosine kinase 2 beta)
- ERLIN1 (ER lipid raft associated 1)
- CDHR1 (cadherin related family member 1)
- SRPK3 (SRSF protein kinase 3)
- SYNGR3 (synaptogyrin 3)
- C2CD2L (C2CD2 like)
- PLOD2 (procollagen-lysine,2-oxoglutarate 5-dioxygenase 2)
- SERPINB3 (serpin family B member 3)
- SSTR3 (somatostatin receptor 3)
- DNTTIP2 (deoxynucleotidyltransferase terminal interacting protein 2)
- PODXL (podocalyxin like)
- EIF4B (eukaryotic translation initiation factor 4B)
- STX1A (syntaxin 1A)
- DNAH17 (dynein axonemal heavy chain 17)
- POLR3F (RNA polymerase III subunit F)
- UTP25 (UTP25 small subunit processome component)
- TBC1D31 (TBC1 domain family member 31)
- PLXNA1 (plexin A1)
- ADH5 (alcohol dehydrogenase 5 (class III), chi polypeptide)
- PLSCR4 (phospholipid scramblase 4)
- BTF3P11 (basic transcription factor 3 pseudogene 11)
- PSMB5 (proteasome 20S subunit beta 5)
- CD81 (CD81 molecule)
- IGHM (immunoglobulin heavy constant mu)
- DOCK6 (dedicator of cytokinesis 6)
- RFPL2 (ret finger protein like 2)
- B9D2 (B9 domain containing 2)
- SIKE1 (suppressor of IKBKE 1)
- SLC30A10 (solute carrier family 30 member 10)
- RNASEH2A (ribonuclease H2 subunit A)
- DICER1 (dicer 1, ribonuclease III)
- AMZ2 (archaelysin family metallopeptidase 2)
- AASS (aminoadipate-semialdehyde synthase)
- ERC2 (ELKS/RAB6-interacting/CAST family member 2)
- TMCO1 (transmembrane and coiled-coil domains 1)
- ASRGL1 (asparaginase and isoaspartyl peptidase 1)
- CCR3 (C-C motif chemokine receptor 3)
- ALDOB (aldolase, fructose-bisphosphate B)
- NOSIP (nitric oxide synthase interacting protein)
- PLP1 (proteolipid protein 1)
- RFX1 (regulatory factor X1)
- EP300 (EP300 lysine acetyltransferase)
- CEP97 (centrosomal protein 97)
- SLC38A7 (solute carrier family 38 member 7)
- EDA2R (ectodysplasin A2 receptor)
- AMT (aminomethyltransferase)
- SLC22A1 (solute carrier family 22 member 1)
- BNC2 (basonuclin zinc finger protein 2)
- SOX11 (SRY-box transcription factor 11)
- HEBP1 (heme binding protein 1)
- ITFG2 (integrin alpha FG-GAP repeat containing 2)
- ATG9A (autophagy related 9A)
- SLC38A6 (solute carrier family 38 member 6)
- AAK1 (AP2 associated kinase 1)
- IFT122 (intraflagellar transport 122)
- CASKIN2 (CASK interacting protein 2)
- SLC29A1 (solute carrier family 29 member 1 (Augustine blood group))
- BLOC1S1 (biogenesis of lysosomal organelles complex 1 subunit 1)
- CLN3 (CLN3 lysosomal/endosomal transmembrane protein, battenin)
- CLEC11A (C-type lectin domain containing 11A)
- SLC3A2 (solute carrier family 3 member 2)
- PLS3 (plastin 3)
- PLXDC1 (plexin domain containing 1)
- ANKRD12 (ankyrin repeat domain 12)
- ATP2B2 (ATPase plasma membrane Ca2+ transporting 2)
- AOX1 (aldehyde oxidase 1)
- PLSCR2 (phospholipid scramblase 2)
- PHGDH (phosphoglycerate dehydrogenase)
- HSPH1 (heat shock protein family H (Hsp110) member 1)
- HLTF (helicase like transcription factor)
- ERGIC3 (ERGIC and golgi 3)
- SLC5A6 (solute carrier family 5 member 6)

Down-regulated or lower (18):
- ARHGAP28 (Rho GTPase activating protein 28)
- ASAP3 (ArfGAP with SH3 domain, ankyrin repeat and PH domain 3)
- ATP2B1 (ATPase plasma membrane Ca2+ transporting 1)
- ATP6V0A2 (ATPase H+ transporting V0 subunit a2)
- ATP8B2 (ATPase phospholipid transporting 8B2)
- BCAR3 (BCAR3 adaptor protein, NSP family member)
- CLINT1 (clathrin interactor 1)
- COPZ2 (coat protein complex I subunit zeta 2)
- DLGAP1 (DLG associated protein 1)
- FAM234B (family with sequence similarity 234 member B)
- FGA (fibrinogen alpha chain)
- IPO9 (importin 9)
- JPT2 (Jupiter microtubule associated homolog 2)
- MTCL1 (microtubule crosslinking factor 1)
- PIGH (phosphatidylinositol glycan anchor biosynthesis class H)
- SHTN1 (shootin 1)
- TOP2A (DNA topoisomerase II alpha)
- URI1 (URI1 prefoldin like chaperone)
